# Budesonide_SW 900

Organism: Homo sapiens
Source: Harmonizome dataset Tahoe Therapeutics Tahoe 100M Perturbation Atlas
Set type: drug perturbation
Association: gene-drug perturbation associations by differential expression of gene following drug perturbation
Measurement: gene expression by RNA-seq

Budesonide perturbation in SW 900 cell line (Tahoe Therapeutics)

Increased expression (100):
FN1, HMGA2, NRG1, ITGA1, HIPK2, AKAP12, FKBP5, TANC2, IRAK3, MT2A, SAMD4A, OSMR, ASPH, NAMPT, TMEM156, RBMS3, PRELID2, HOMER2, HIF1A, NRP1, EFNA5, GLUL, FNDC3B, IL6ST, RUNX2,
ACSL1, ZMYND8, GBE1, SMYD3, ASAP1, TNS3, TBC1D8, NRIP1, FTH1, PLCB1, NPAS2, DOCK5, GLIS3, TOP1, ERGIC1, TRIO, ETV1, SIPA1L1, TXNIP, DIP2C, AHNAK, SLC44A1, TFPI, DCBLD2, MBD5,
FRY, HPCAL1, TMSB10, KLHL5, MAML2, CDH11, DPYD, PTK2, TMEM165, TGM2, FOXP1, JAK2, ERRFI1, TAS2R14, VCL, WSB1, PAG1, B4GALT5, LRMDA, CLASP1, AGAP1, MAP3K5, STK39, FBXO32, MBNL1,
FAM13A, SLC25A37, SMURF2, SPIDR, PTPN12, SNTB1, SRRM2, TGFB2, TBC1D22A, NAV2, IRS2, ABCA1, PHC2, ATP2B4, UBR5, SVIL, RAD51B, SCNN1A, RERE, RBMS1, ZC3H12C, AOPEP, LPP, DHRS3, FNDC3A

Decreased expression (100):
CXCL8, PTGS2, HSPA5, HSP90B1, NDRG1, ERO1A, ZSWIM6, SLC5A3, RABGEF1, FAT1, CRIM1, CADM1, HSP90AB1, P4HB, HILPDA, INTS6, HSP90AA1, MRPS6, TMSB4X, ERO1B, CALR, GFPT1, TFPI2, VEGFA, DNAJC3,
IFRD1, ATP1B1, GPRC5A, ARL6IP1, ABL2, IGFBP3, LRRC23, NUP58, TAX1BP1, ARIH1, MAP4K5, SQSTM1, B2M, FOSB, TUFT1, BZW2, PSME4, INSIG1, PTMA, NOP58, DUSP5, KMT2E, EIF2AK3, UBC, EXT1,
UBA6, SLC2A3, CRY1, SEMA4A, FOS, CCNL1, RND3, AHR, JUN, RYBP, TNFAIP2, SPAG9, SUCO, FOSL1, PDIA4, PIM3, PPP1R15B, PDIA6, BLZF1, CAPZA2, AHRR, BNIP3L, WTAP, ATP1B3, CANX,
IRF2BP2, POU2F2, PIK3R3, FGF18, CD44, BTG1, PDXDC1, GNAS, PSMD14, MORF4L1, CALU, UGDH, STC1, SDCBP, USP15, MED27, ERN1, RPL8, BHLHE40, FXR1, PDIA3, NR4A2, RBBP5, DNAJA1, MARCKS
